Arbutin_NCI-H661
Homo sapiens, Harmonizome dataset Tahoe Therapeutics Tahoe 100M Perturbation Atlas

Arbutin perturbation in NCI-H661 cell line (Tahoe Therapeutics)

Set type: drug perturbation
Association: gene-drug perturbation associations by differential expression of gene following drug perturbation
Measurement: gene expression by RNA-seq

Increased expression (100):
- HSP90AB1 (heat shock protein 90 alpha family class B member 1)
- HNRNPA2B1 (heterogeneous nuclear ribonucleoprotein A2/B1)
- THBS1 (thrombospondin 1)
- RPL3 (ribosomal protein L3)
- LDHA (lactate dehydrogenase A)
- TMSB4X (thymosin beta 4 X-linked)
- SUPT5H (SPT5 homolog, DSIF elongation factor subunit)
- PTMA (prothymosin alpha)
- HNRNPA1 (heterogeneous nuclear ribonucleoprotein A1)
- HNRNPU (heterogeneous nuclear ribonucleoprotein U)
- MKI67 (marker of proliferation Ki-67)
- CALR (calreticulin)
- HSPD1 (heat shock protein family D (Hsp60) member 1)
- CANX (calnexin)
- COL5A2 (collagen type V alpha 2 chain)
- COL1A2 (collagen type I alpha 2 chain)
- APP (amyloid beta precursor protein)
- MYH9 (myosin heavy chain 9)
- EEF2 (eukaryotic translation elongation factor 2)
- SET (SET nuclear proto-oncogene)
- DNAJC5 (DnaJ heat shock protein family (Hsp40) member C5)
- SPAG9 (sperm associated antigen 9)
- MYL12B (myosin light chain 12B)
- COL3A1 (collagen type III alpha 1 chain)
- HSP90AA1 (heat shock protein 90 alpha family class A member 1)
- EIF3A (eukaryotic translation initiation factor 3 subunit A)
- RPS4X (ribosomal protein S4 X-linked)
- YWHAQ (tyrosine 3-monooxygenase/tryptophan 5-monooxygenase activation protein theta)
- NFKBIA (NFKB inhibitor alpha)
- ZFAND3 (zinc finger AN1-type containing 3)
- YWHAE (tyrosine 3-monooxygenase/tryptophan 5-monooxygenase activation protein epsilon)
- SRRM2 (serine/arginine repetitive matrix 2)
- RPL11 (ribosomal protein L11)
- NPM1 (nucleophosmin 1)
- HNRNPD (heterogeneous nuclear ribonucleoprotein D)
- NAP1L1 (nucleosome assembly protein 1 like 1)
- CENPF (centromere protein F)
- SF3B1 (splicing factor 3b subunit 1)
- HNRNPH1 (heterogeneous nuclear ribonucleoprotein H1)
- TPM3 (tropomyosin 3)
- GNAS (GNAS complex locus)
- YBX1 (Y-box binding protein 1)
- H1-4 (H1.4 linker histone, cluster member)
- RPL13A (ribosomal protein L13a)
- IQGAP1 (IQ motif containing GTPase activating protein 1)
- APLP2 (amyloid beta precursor like protein 2)
- HNRNPDL (heterogeneous nuclear ribonucleoprotein D like)
- BAZ2A (bromodomain adjacent to zinc finger domain 2A)
- LUC7L3 (LUC7 like 3 pre-mRNA splicing factor)
- SNRNP200 (small nuclear ribonucleoprotein U5 subunit 200)
- POLR2B (RNA polymerase II subunit B)
- HDLBP (high density lipoprotein binding protein)
- CSDE1 (cold shock domain containing E1)
- COTL1 (coactosin like F-actin binding protein 1)
- RPL4 (ribosomal protein L4)
- HNRNPH3 (heterogeneous nuclear ribonucleoprotein H3)
- ILF3 (interleukin enhancer binding factor 3)
- CPNE1 (copine 1)
- EIF4G1 (eukaryotic translation initiation factor 4 gamma 1)
- WDR43 (WD repeat domain 43)
- HNRNPA3 (heterogeneous nuclear ribonucleoprotein A3)
- TRIO (trio Rho guanine nucleotide exchange factor)
- AHNAK (AHNAK nucleoprotein)
- EEF1G (eukaryotic translation elongation factor 1 gamma)
- NACA (nascent polypeptide associated complex subunit alpha)
- SERBP1 (SERPINE1 mRNA binding protein 1)
- RBM39 (RNA binding motif protein 39)
- MACF1 (microtubule actin crosslinking factor 1)
- HSPA9 (heat shock protein family A (Hsp70) member 9)
- BZW1 (basic leucine zipper and W2 domains 1)
- MB21D2 (Mab-21 domain containing 2)
- PRRC2C (proline rich coiled-coil 2C)
- PRKDC (protein kinase, DNA-activated, catalytic subunit)
- FXR1 (FMR1 autosomal homolog 1)
- TSC22D2 (TSC22 domain family member 2)
- PGAP1 (post-GPI attachment to proteins inositol deacylase 1)
- ANXA1 (annexin A1)
- HMGB2 (high mobility group box 2)
- RDX (radixin)
- SMCHD1 (structural maintenance of chromosomes flexible hinge domain containing 1)
- KIF5B (kinesin family member 5B)
- FIP1L1 (factor interacting with PAPOLA and CPSF1)
- NOLC1 (nucleolar and coiled-body phosphoprotein 1)
- RLF (RLF zinc finger)
- CALU (calumenin)
- GNB1 (G protein subunit beta 1)
- EIF4H (eukaryotic translation initiation factor 4H)
- ST13 (ST13 Hsp70 interacting protein)
- PRPF8 (pre-mRNA processing factor 8)
- NONO (non-POU domain containing octamer binding)
- AP2B1 (adaptor related protein complex 2 subunit beta 1)
- EEF1A1 (eukaryotic translation elongation factor 1 alpha 1)
- BAZ1B (bromodomain adjacent to zinc finger domain 1B)
- ABCF1 (ATP binding cassette subfamily F member 1)
- PPP1R15A (protein phosphatase 1 regulatory subunit 15A)
- EIF3B (eukaryotic translation initiation factor 3 subunit B)
- KDM3A (lysine demethylase 3A)
- NAMPT (nicotinamide phosphoribosyltransferase)
- DDX3X (DEAD-box helicase 3 X-linked)
- WAC (WW domain containing adaptor with coiled-coil)

Decreased expression (100):
IMMP2L CTNNA2 GAPDH ERBB4 IGF2BP3 PCLO MED13L PHIP USP34 FTL RALGAPA1 NTM PFN1 ADNP PRR16 ZNF638 TUBA1B TMOD3 KMT2C MBD5 CDH10 HMGA1 VPS13B BRWD1 G2E3
CITED2 LRRC4C TENM3 ADGRL2 GBE1 PCDH9 TMTC2 FAF1 BMPR1A BRWD3 R3HDM1 BBX TOX SLIT2 NCOA2 DLG1 WASF2 CADM2 EGLN3 SKIC3 SIPA1L3 JMJD1C BACH2 RAD51B UBE2R2
ZFP36L1 RPL35A RPS6 PLCB4 ANKRD12 ZBTB20 CRISPLD1 ROBO1 MT2A SOX5 FN1 CREBBP VIM POTEF DDAH1 ANKIB1 HCN1 ADGRL3 PARD3 NEBL CDYL ARHGEF12 PLEKHA5 TCF12 PUM2
ARHGAP24 MAP4K3 ACAP2 HS3ST5 ASNS SCD ITGAV TSC22D1 RHOBTB3 P4HA1 PTEN SNAPC1 ZMYM4 SETD5 IER3 SMG1 RFX7 SGO2 CXCL8 ARID2 RERE SKIL SLC12A2 MAGT1 ZCCHC7
